# Increased/decreased drug resistance in MOLM-13, Venetoclax 2.0 µM

Organism: Homo sapiens
Source: BioGRID ORCS
Library: Brunello (human) (CRISPRn, knockout, Cas9)
Format: Pool, positive and negative selection
Genes scored: 19115
Analysis: Differential CRISPR score
Hit criterion: Score.1 (CRISPR Score (CS)) < -1.0 OR Score.1 (CRISPR Score (CS)) > 3.0
Study: Chen X (2019), PMID 31048321

Authors screened for genes whose KO conferred resistance to venetoclax (positive CRISPR score) or sensitivity to venetoclax (negative CRISPR score)

Hits (680):
STOML2, TMCO6, UBE2J2, DNAJC9, ATP5MF-PTCD1, RGP1, FAH, RTN4IP1, RDH12, CIAO2B, DYNLL1, PNLIPRP1, AGPAT2, VTA1, PLEKHF2, SETD1A, COPS6, FDX1, GNRHR, RPL24, ARL4D, ABCA7, PEX3, EXOSC10, RHOA,
ACP2, OR51E2, RRM2, SPDYE2B, PYY, CRHBP, TNXB, SNRPA1, RFC3, SLC25A22, ITSN2, SYNGR2, MCOLN2, CSE1L, ART4, ARHGEF2, GCSH, ZMYND10, ATPAF1, CCDC88B, TCOF1, SSR2, SPAG1, CBR4, DCAF15,
QRICH1, GLIPR1L1, RNF114, TIPE2, HMGCS2, TIMM23, GAREM2, SLC25A1, BOLA3, POLK, CCNC, PLSCR1, NDUFS2, PNRC1, KXD1, AKAP3, CHRNG, ZNF561, POLD3, C11orf58, SERBP1, NCKIPSD, ANKRD54, KMT5A, INTS1,
SYNE2, CCNDBP1, RABGGTA, USF2, PCNP, CDC20, PIAS3, PRR23D2, CENPN, CMTR1, CCDC138, SYMPK, CHORDC1, FOXN2, RMDN3, SELENOS, CCDC33, CPNE6, ERC2, SLC7A2, PCBP1, EBNA1BP2, ERMN, GUCA1A, DSTYK,
SLC38A2, B3GAT2, WFDC2, RPS13, ADH5, LEFTY2, ICA1, H3-3B, NOTO, NFAT5, POPDC3, BCLAF1, MRPL58, GPATCH2L, GRIN2B, NKX1-2, MED11, CSNK1A1, ATG12, TAS2R41, MIB2, ZBTB17, FST, USP3, MALSU1,
PRRC1, GPR150, TBC1D3G, COG7, IFT122, LRRC37B, TF, BPIFB3, MYCBPAP, FAM219A, PHC2, RANBP1, HP, YAP1, RAB23, CDKL3, ZFR2, CALCA, MEF2C, KLHDC3, HJURP, ATP6V1D, EIF2S1, ARL6IP1, AP5B1,
OR5K1, MZT1, PNRC2, DDX21, RAF1, TMEM209, RSF1, TUT4, CCT6A, F8A2, UBE2L3, MRRF, OR8G2P, ACSM1, RDH11, CA6, HK3, SSU72, TRIM8, CYREN, AGO3, RPF2, LRRC58, VKORC1L1, CTAGE15,
HSP90AA1, MLANA, GSX1, RBX1, SORBS2, PAH, CAMKK2, ATAD3B, C6orf47, ZFYVE16, MBTPS2, NPW, ZG16B, GIPC1, UGGT1, RPS6KA1, ESYT3, LCTL, BALR6, DTL, MTMR11, THOC7, SEMA4D, CFAP61, RWDD2B,
SULT1C2, MTG2, USP37, MAML1, CYB561, KPNA2, OR6C68, EML6, RPL27, RPL15, ZMYM5, MRPL46, RPS26, CFDP1, YWHAB, BARD1, DYNC1LI1, RPIA, LSM7, UBAP2, RPL28, EMC3, TMEM52, IQCE, CAMSAP2,
SLC4A9, C22orf31, SPDL1, THAP10, RAD51D, ZNF573, HMMR, PLEKHF1, CWC27, UQCRFS1, RETSAT, H3C2, DNAJC5, KRT26, USP31, MAF, OR51L1, BABAM1, GADD45GIP1, B3GNT3, CLCC1, ANKRD39, PPM1A, ZNF274, WBP11,
KRTAP9-7, FAM174B, SHISAL2B, CCDC14, PRLHR, MIB1, TOMM70, IGSF10, LRP2BP, GAL3ST3, FRMD1, PCDHB4, MCTP2, SPATA12, LRRC41, KRTAP10-10, MOCS2, RPL11, MTMR10, DAZ1, GCNT2, MRPL1, ATP5MC3, C21orf58, TRAPPC1,
CARTPT, SDE2, CDKL4, SCAI, CLPB, TXLNG, H2BC13, RNMT, VSX2, RPL7, PLS1, ETS1, CCT3, KIF2A, TSSK6, RSPH10B, ZFAND1, TSR2, ATXN7L3, PPP1R2, CNGB3, C6orf141, CLK4, SSTR5, HTRA2,
MIS18A, USP9X, KAT5, NKX3-2, NELFCD, STATH, PPP1R26, TIGD1, PRAMEF33, HHAT, CABLES1, SPINK4, FAM187B, BPIFC, NSRP1, NADK2, SIVA1, PDCD1LG2, NACA2, DHPS, TMC2, ZNF697, UCN, MRPL38, CDC45,
RNF213, KRT18, TIAM2, PEX16, PLAGL1, GNB1L, SYNCRIP, DCTN6, RPL12, CHD6, PLAAT1, APCDD1L, UGT2B17, POTEB2, CD109, C19orf53, EEA1, REM2, KRT8, UBE2D3, TMA16, RALGPS2, IDI1, CEP44, KRTAP6-3,
SOD2, LCN15, STUB1, TAS2R13, SULT1E1, TCF24, TBC1D13, SPATA18, OR4D9, SPINT4, VARS2, ATP5F1A, TMEM265, SAXO6, ARHGAP29, CEP89, OSM, MVK, PRAMEF7, GSR, POP1, GRB2, LIFR, MTIF3, DDX49,
PGAP6, SLC30A1, TRAPPC13, NDUFA12, SYTL3, PRKAB2, TSHZ2, C19orf44, SERPINB1, IWS1, ANGPT2, CYP2S1, CUL2, EBAG9, ZNF281, FGFBP3, GPR132, TXN, UBE2A, ABCC10, ATP6V1B2, KIF23, WWOX, TIMM29, STAT5A,
BCAT1, CPED1, PRAMEF5, STC2, MAPK15, CHEK1, POSTN, OSCAR, XPR1, GPR173, DGAT1, SBF1, BBS4, TTC9C, DCAF5, PHB2, MED25, ILF3, H2AC14, MYO16, GLIPR2, KCNN2, TNFSF9, WDR74, USO1,
H2AC4, MRPL36, PABPN1, OR2M2, SOCS1, PARP15, USP17L25, FKRP, CMA1, C1orf174, BPGM, TTC13, LIF, P2RY10, MMP27, MBIP, PAICS, GML, SLC6A18, PPIH, STK24, ITGB7, HM13, CYP2U1, SLC38A4,
SRSF6, ZKSCAN5, ADAM9, GPR20, THSD7A, CPNE2, NCR3LG1, TAF1, ADAM33, NELFA, KRTAP27-1, PALM2AKAP2, DNAI7, DLD, RPS15A, RBBP7, STX1B, MOB4, AUP1, PURB, THSD7B, INTS6L, C19orf12, LINC02860, TIMM44,
SLC30A9, CASC3, RYR1, HDAC3, TYW2, TFRC, HORMAD2, GNGT2, IFT54, GRIPAP1, SLC52A1, NPHP1, ACLY, DHRSX, EFNA5, TRIM71, WHR1, RELB, CAMK2A, SPATA20, WDR12, ZNF519, LDLRAP1, SYT15, KIF20A,
DYM, SARM1, INTS9, CITED1, PPIAL4E, ZNF516, SH3TC1, JUN, ATP5F1B, BCKDK, RBPMS, ADRB1, NDUFB11, HR, GTPBP6, OR10G3, MYH7B, PKDREJ, GOLGA8N, CIMIP2C, NDUFAF3, CADM2, OTUB1, HOOK3, OTP,
CNTNAP4, MSANTD2, OR52B6, TMEM132B, TAMM41, RALBP1, C1orf50, H2AC13, MDM2, CCDC34, KLF6, MYT1L, FOSB, TMED10, LTA, CREB3L2, EIF2AK1, IL17RC, FGF2, KRTAP4-9, HELQ, NAA30, ACTL9, PITPNM1, ADGRD1,
DYNLRB1, CLDN14, C3orf70, ANK2, PSKH2, LAT, VN1R2, CASTOR3P, CDKN2B, ZNF407, GALNT10, ZNF408, C4orf46, NUMB, PSMC3, STPG3, B4GALT3, NDUFAF4, ARAP2, METTL21C, DAZ2, TIMM10, MXRA5, POLR2J3, VILL,
CD70, PDPK1, SPTBN4, HTR5A, ATP6V0A2, ZNF432, SRM, HNRNPCL3, DCDC1, OR8J3, STXBP5, PRMT2, TSLIG3B, SACK1B, H3C13, KCNH4, SLC31A2, GHITM, PAN2, SAXO4, ZC2HC1A, STRADB, ARHGAP8, RAD54L, CHN2,
POC1B-GALNT4, AMZ1, UQCC4, TERF1, SACK1H, PUM2, FAAH, ABCF2, BYSL, CLSTN3, VMA21, SNX2, ARL6IP6, DOLK, GNL3L, SLC12A2, TRIM35, RPTOR, CYP1B1, CFC1B, SOCS5, ALAD, MCTP1, SIRT4, R3HDM2,
TMEM68, KIT, FDX2, DGKK, GMIP, NEUROG3, DPYSL2, GPR87, SLC19A1, SELENOK, CLSPN, TAS2R60, RPA3, RPS6, FGF18, HEY2, EXOSC3, MAGOHB, CDC42BPB, MPLKIP, SLA, ODF4, MMP21, OR4F6, SCN5A,
PRICKLE1, ARMH2, KDSR, LINC03042, SHARPIN, COL2A1, NPEPL1, INTS11, NAB1, NRDC, CENPW, ZNF16, TSACC, CDK5, ABHD1, BTBD7, MRPS24, RCBTB1, ZNF285CP, NEO1, EEF1AKMT1, KRT86, OTOP2, ANP32E, MRPL43,
KLK5, PTPDC1, LILRB3, PMAIP1, BAX

Cells: MOLM-13 (Acute Myeloid Leukemia Cell Line)
Setup: Drug Exposure, 8 Days, Venetoclax 2.0 µM
Phenotype: response to chemicals
